Guanethidine-132 mg/kg in CMC-Rat-Heart-1d
Rattus norvegicus, Enrichr library DrugMatrix

Set type: genes differentially expressed in rat or human cells and tissues after a compound
Resource: https://ntp.niehs.nih.gov/drugmatrix/

Up-regulated or higher (304):
Aaas, Abcc3, Abcf2, Acadl, Acadvl, Acat1, Actn2, Adprhl1, Agl, Akr1b1, Alas1, Alas2, Alcam, Aldh6a1, Ankmy2, Ankrd46, Anp32a, Anxa5, Apoo, Arl5a, Arl6ip5, Arl8b, Asah1, Atp1b1, Atp2b1,
Atp5f1a, Atp5f1d, Atp5mc3, Azi2, Babam2, Bcas2, Bckdhb, Bckdk, Bhlhe41, Bles03, Bnip3l, Brox, Btbd1, Bzw2, C13h1orf115, C1h19orf12, C1qbp, Ca3, Canx, Casq2, Cbr4, Ccdc141, Ccl6, Ccnd2, Ccz1,
Cd1d1, Cd36, Cd63, Cdc50a, Chchd3, Chkb, Cidea, Cisd1, Clic2, Clpx, Clu, Clybl, Cops6, Cox14, Cox7b, Cpd, Cpeb4, Cpt1b, Cryab, Cs, Csrp3, Cstb, Ctbp1, Ctsf, Cul3,
Cxxc5, Dcn, Dcxr, Ddc, Decr1, Degs1, Derl1, Dhrs7c, Dlat, Dlc1, Dnpep, Dock9, Dpp7, Dram2, Dync1li2, Echs1, Eif5, Emc10, Emc3, Fabp4, Fam76a, Fam89b, Fibp, Fth1, Fundc1,
Fxr2, G3bp2, Gfm1, Gja1, Glod5, Gnao1, Gnb1, Got2, Gpihbp1, Gpx3, Hadh, Hadhb, Herpud1, Hfe, Hhatl, Higd2a, Hipk1, Hipk2, Hmg20b, Hopx, Hprt1, Hrc, Hspb6, Hspb7, Hspb8,
Htra1, Idh3g, Igfbp5, Immt, Itgb1bp2, Ivd, Jam2, Kat2b, Kdelr1, Klc1, Klf9, Klhl41, Lamb2, Lamp1, Lamtor2, Laptm4b, Ldb3, Ldha, Lmod2, Lsm14a, Ltap1, Ltbp4, Luc7l2, Marchf6, Mcee,
Mdh2, Me1, Minpp1, Mob4, Mpc1, Mrfap1, Mrpl16, Mrpl43, Mrpl53, Mrps23, Mrps9, Myadm, Mybpc3, Myh9, Mylk3, Mypn, Ncdn, Ndufb10, Ndufb11, Ndufb8, Nedd4, Nexn, Ngdn, Nisch, Nit1,
Nit2, Nlgn2, Nnt, Npc2, Nploc4, Nptxr, Npy, Nr1d2, Nrep, Nsmaf, Nudt4, P4hb, Pabir1, Pacc1, Park7, Pcca, Pccb, Pck1, Pde4dip, Pdia3, Pdk1, Pdk2, Pdp1, Penk, Pfkm,
Pgm2, Phldb1, Pitpnb, Pkig, Pkp4, Plbd2, Plpp3, Pmpca, Pnpla2, Poglut3, Pole4, Ppm1a, Ppm1b, Ppp1cb, Ppp1cc, Ppp2cb, Prdx2, Prkag2, Prkar1a, Prph, Psma4, Psma6, Psmd12, Ptgr1, Ptpa,
Puf60, Pyroxd2, Rab11b, Ramp2, Rbpms, Rere, Rho, Rilpl2, Rnasek, Rnf10, Rps20, Rrp7a, Rufy1, S100a1, Samm50, Schip1, Scn1b, Scn7a, Scoc, Sdcbp, Sdhb, Sdhd, Selenbp1, Selenop, Selenow,
Serf2, Slc25a20, Slc2a4, Slc38a2, Sln, Slpi, Smpd1, Sncg, Snw1, Sod1, Sod2, Sparcl1, Srsf11, St3gal5, Stard10, Sts, Suclg1, Sytl2, Tfam, Tie1, Tmed2, Tmem14c, Tmem38a, Tmem41a, Tmem9b,
Tnni3, Tnnt2, Tpd52l1, Tpm1, Tpp1, Tppp3, Tpt1, Trak1, Trappc2, Trim3, Tsc2, Tsen34, Tspan12, Tspan3, Txnip, Ubr5, Ucp1, Uqcrc2, Use1, Usp14, Vdac2, Vdac3, Vps29, Wbp2, Wls,
Yipf1, Ypel3, Ywhah, Zdhhc4

Down-regulated or lower (295):
Abhd8 Abi1 Abra Acaa2 Acads Acta1 Acta2 Adam15 Adora3 Ahdc1 Akap4 Akr1a1 Angel2 Ankrd9 Anxa1 Arhgap21 Arid2 Asic3 Atp5f1c Atp5mc1 Atp5po Atp6v1h Baat Banf1 Bgn
Bmal1 Bsg Btg2 C1qc Calm2 Calm3 Casq1 Cavin1 Cavin3 Ccn2 Ccn3 Cd48 Cdk19 Cdkn1a Cdv3l1 Chmp5 Chordc1 Churc1 Ciao2b Cnn1 Cnot2 Cog2 Col14a1 Col4a5 Col5a1
Col5a3 Col6a1 Col6a3 Colec12 Coq3 Coq7 Cox6a2 Cox7a2l Cox8b Cpne3 Cpt2 Crat Crym Cyb5b Cyp51 Dab2ip Ddi2 Ddx27 Dennd5a Depp1 Dnajb9 Doc2g Dot1l Dusp8 Dynll1
Eci3 Eef1b2 Eef1g Efnb3 Efr3a Ehd1 Ehd2 Ehd4 Eif2s1 Eif3h Eln Emc6 Enc1 Ephx2 Esam Ezr Fam111a Fam162a Fblim1 Fbln5 Fez2 Fgl2 Fh Fhl2 Flna
G0s2 Gask1b Gbe1 Gda Ghdc Glul Gpc1 Grpel1 Gsta2 Hand1 Hk1 Hmga2 Hnrnpm Hspe1 Htra3 Ibsp Iftap Inha Ints13 Irf9 Itga7 Itga8 Itm2c Jtb Kank1
Katnbl1 Kiaa1191 Ldhb Lgals3 Lmcd1 LOC690109 Lrpprc Lum Macrod1 Mcrip2 Me3 Mfn1 Mfn2 Mgp Mif Miga2 Mims1 Mmp14 Mrpl11 Mrpl15 Mrpl17 Mrpl45 Mrps5 Msantd4 Mxd4
Myh11 Myl3 Napa Ndufa10l1 Ndufa3 Ndufa5 Ndufaf8 Ndufb5 Ndufb7 Ndufs2 Ndufv2 Nedd8 Nfyc Nipsnap1 Nme1 Notch1 Nsa2 Nudt3 Obscn Os9 Pacsin2 Palm2akap2 Pcolce Pcsk6 Pecr
Pgam1 Pgk1 Phb2 Pkdcc Pklr Pkp2 Plaa Plk2 Pln Plpp7 Pmm2 Popdc2 Postn Ppp1r3c Ppp2ca Ppp2r1b Ppp2r5e Prdx1 Psma2 Psmb3 Psmd2 Psme2 Psmg1 Ptcd3 Ptgis
Pts Rack1 Raly Rangrf Rbm10 Rbms2 Rfc1 RGD1561181 RGD1564906 Rock2 Rpl10 Rpl10a Rpl12 Rpl21 Rpl29 Rpl32 Rpl39 Rpl6 Rps11 Rps15 Rps17 Rps19 Rps3a Rps6 Rps8
Rpsa Rrad RT1-Da Rtl8a Rxrg S100a4 Sarnp Sec11a Serpinh1 Serpini2 Sert1 Sgta Shmt2 Slain2 Slc25a3 Slc25a4 Slc4a3 Smad5 Smim7 Smyd2 Snrpel1 Snx3 Son Sparc Sptbn1
Stat3 Stmp1 Dst Tacr1 Tagln Tagln2 Tbca Tcea3 Tcp1 Tcp11l2 Tfrc Tgm2 Timm17a Timm21 Tjp1 Tle5 Tln2 Tmcc2 Tmed9 Tmem82 Tmpo Tnfrsf12a Tns1 Tob2 Tomm22
Tpm2 Tpm4 Trim72 Tsc22d4 Tuba1b Tubb4b Uqcc2 Uqcrh Usp5 Uxt Vegfa Vegfb Vim Vps51 Wbp1l Xirp1 Ybx1 Ybx3 Zeb1 Zfp36l1
